# BRD-K49865102_PD-0325901_MCF10A_24_h_0.04_um

Organism: Homo sapiens
Source: Harmonizome dataset LINCS L1000 CMAP Signatures of Differentially Expressed Genes for Small Molecules
Set type: small molecule perturbation
Association: gene-small molecule associations by differential expression of gene following small molecule perturbation
Measurement: gene expression by L1000 assay

Increased expression (205):
EPS8L2, TNS1, SCGB1A1, MTSS1, CP, GAA, SERPINF1, TSC22D3, EFEMP1, S100A14, GABARAPL1, TRIM29, EPHX1, TRIM22, ATF3, GSE1, SPATA20, DCN, HSPB8, RETREG1, VAMP8, CRYAB, KDM3A, MUC1, F11R,
LGALS3BP, MYL9, PLAAT4, UCP2, EFNA1, COL1A1, LTBP1, BPIFA1, TP53I3, IL18, ORAI3, TNFSF10, TAPBP, H2BC12, GJA1, CDKN1C, WDR45, PIK3C2B, CCN5, BNIP3L, SULF1, PDCD4, MXRA5, AKR1C3, PLS3,
DIAPH2, SELENOP, CARMIL1, ABCG1, BST2, CAPN1, GSN, MFAP5, FGF9, ABHD4, CSTA, C3, ALDH3A2, FBLN2, SPTSSA, DDR1, PDZK1IP1, KRT19, SIK1, AKR1C1, SLC2A1, GLUL, ZBTB16, PTGIS, SERPINA3,
S100A4, IGFBP3, DNAJB2, NDRG1, MAF, VAV3, C1S, KRT15, SPINT2, GADD45B, ADIRF, AKR1C2, YPEL5, WDTC1, OLFML2A, LAMP2, MVP, QPRT, PAM, OPLAH, KRT6A, PROS1, PPL, AOPEP, CFD,
SOD2, RABGAP1L, MME, RASSF2, IL1B, F13A1, FBLN1, ACKR3, ASS1, LCN2, PINK1, FXYD3, APOL1, WBP1L, ANXA4, UST, STC2, SLC6A8, H2AC6, IFITM1, PRSS8, AHNAK, STS, BLVRB, PDLIM1,
WFDC2, CCNG2, IFI27, GOLGA8A, RAB40B, CLIC5, SPINT1, RARRES1, C1R, PAK6, SAT1, STOM, MAGED2, RABAC1, SYNE2, 1060P11.3, TNXB, RGS2, CTSD, IFI6, TM7SF2, ATP2B4, HLA-E, TXNIP, CYP4B1,
BPGM, VPS13C, SH3YL1, EGLN3, SOX4, ISG15, FAM13B, TPM1, MAOA, AHNAK2, ABLIM1, SORBS1, OPTN, KRT8, ZSCAN31, ALCAM, BTG2, HPGD, ITGB4, GPNMB, DEFB1, SH3BGRL, CDH1, LBH, BTG1,
HCAR3, PYCARD, SLC1A1, SCPEP1, RGS1, PALLD, TLE1, SCNN1A, SYBU, CLU, PTGES, CBLB, DSP, CAV1, DNAJC6, GM2A, TRIM16, PBXIP1, DEPP1, TCEAL4, RCN1, PLEKHB1, CFB, ARHGEF3, CELF2,
NUPR1, H2BC5, ID3, CA12, SULT1A1

Decreased expression (210):
AKT3, ALDH1A3, ANP32E, ANPEP, APOBEC3B, ASF1B, ASPH, ASPM, ATAD2, AURKA, AURKB, BCHE, BIRC5, BMP2, BRCA1, BUB1, BZW1, CCN1, CCNA2, CCNB1, CCNB2, CCND1, CCNF, CDC20, CDC25A,
CDC45, CDC6, CDCA3, CDCA4, CDK1, CDKN2C, CDKN3, CENPA, CENPF, CENPN, CENPU, CEP55, CKS1B, CKS2, COTL1, CSE1L, CXCL1, CXCL8, CXCL9, DBF4, DEPDC1, DLGAP5, DNAJC9, DONSON, DTL,
DUSP2, DUSP4, DUSP6, ECT2, EFHD2, EGR1, EGR2, EGR3, EIF4EBP1, EIF5, ELANE, ELOVL2, EREG, ESPL1, ETV1, ETV5, EXO1, EZH2, FANCG, FANCI, FBXO5, FEN1, FGFR3, FOSL1, FOXM1,
GAL, GINS1, GINS2, GTSE1, H2AX, H4C3, HBEGF, HHEX, HJURP, HMGA1, HMGA2, HMGB2, HMMR, HSPD1, IER3, IFRD2, IGF2BP3, IL13RA2, IL17RB, JMJD6, KIF11, KIF14, KIF15, KIF18B, KIF20A,
KIF4A, LBR, LIF, LIG1, LMNB1, MAD2L1, MALL, MAP4K4, MCM10, MCM2, MCM3, MCM4, MCM5, MCM6, MCM7, MELK, MKI67, MMP9, MYBL2, MYBPC1, NAV3, NCAPG, NCAPG2, NCAPH, NDC80,
NEIL3, NEK2, NETO2, NFIB, NPTX2, NT5E, PARP2, PBK, PCLAF, PCNA, PCSK1, PDE4B, PHGDH, PHLDA1, PHLDA2, PLAT, PLK1, PLK4, POLE2, POLR3G, PRC1, PRIM1, PRKD3, PRPF4, PRSS3,
PSAT1, PTTG1, RAC2, RACGAP1, RAD51AP1, RANBP1, RFC2, RFC3, RFC4, RFC5, RPS11, RRM1, RRM2, S100A12, SERPINE2, SFRP1, SH2B3, SHCBP1, SLC20A1, SMC2, SMC4, SNRPB, SOX9, SPAG5, SPARC,
SPATS2L, SPC25, SPDL1, SPHK1, SPRY1, SPRY2, SPRY4, SRGN, SRM, STEAP1, STX1A, SUV39H1, TACC3, TIPIN, TMEM158, TMEM97, TMPO, TNC, TOP2A, TPX2, TRIP13, TROAP, TSPAN4, TTK, TUBB4B,
TYMS, UBE2C, UBE2S, UCHL5, UPP1, USP1, VRK1, YKT6, ZWILCH, ZWINT
